MCF7 TMP195 10NM 24H
Homo sapiens, Enrichr library Sciplex Drug Perturbation Signatures 2025

Set type: genes differentially expressed after treatment with a drug or compound
Resource: https://jaspar.elixir.no/

Up-regulated or higher (500):
MCM3, SPTSSB, XPO1, PTPRE, NT5C2, MORF4L1, MED13L, BLTP2, FAM168B, PPIG, RPS11, ADCY8, SFSWAP, PHRF1, HDAC7, ATXN7, LRRC58, ARSD, SYNCRIP, WSB1, UBE2R2, CASP8AP2, PPP4R3A, SREBF1, NRP1,
APPBP2, ZFP36L1, PI4KA, LIMK2, PER2, NPEPPS, EMP2, BMPR2, PTBP2, SLC25A25, SSR4, DNPEP, INPP4B, PRPF38B, LONRF2, TPM4, CACNG4, RAB7A, PTK7, IFI27, TUBB4B, PIGU, KRTAP11-1, MYO10, CD2AP,
RPRD2, RPS18, FBXO9, PITPNC1, PRKX, MAPKAP1, TRAPPC1, ZNF367, TMSB10, PUM3, LRRFIP1, MYCBP2, CMSS1, ANP32A, CAMK1D, BAZ1A, SLC20A2, DIP2B, ITGB4, DNMBP, YY1AP1, SURF4, ARPP19, DCAKD, ACAP2,
MZT2A, NFATC3, AOPEP, GSPT1, PTBP1, CADM1, ANKRD50, SLC25A26, RPS27, ZNF609, WDR59, FUT8, RNF114, MYOF, MAML3, ABHD3, SRSF4, ITSN2, TPD52L1, CEMIP2, BUD23, RPL30, NF1, SRPK2, EIF2A,
MAP3K14, SLC35F5, PEAK1, STRBP, GYS1, HNRNPC, XBP1, PRAG1, NUP210, RBM6, FOXJ3, ZNF331, MBNL1, AGAP1, ANKRD28, LDLRAD4, SLC9A1, BATF, HECW2, P4HB, CLNS1A, IFITM3, TMEM9, LMAN2, VPS45,
USP8, NUP160, CLTB, PITPNB, FBH1, MRPS18B, PBX3, RPL37A, RPL39, MACF1, SGCG, FCHO2, MON2, TIAM1, USP22, PCYOX1, TMEM87A, RAB11FIP1, RPL35A, LASP1, RPL14, POLR2A, PARD6B, BTBD9, NPM1,
TANC2, CMBL, GPATCH2, ALKBH5, EIF4B, UGGT1, SEC23B, LRBA, CCZ1B, NISCH, ACBD6, LMTK2, SET, SEPTIN9, MTREX, BCL2L1, VEZT, RPS28, RPL12, FNDC3A, CUTA, BCAS4, QKI, RAB10, PRTG,
UBE2G2, TXNRD1, LARS1, SLC12A2, METAP2, ARPC3, NUFIP2, SMARCA4, SKIL, HIF1A, CBX3, TSC22D2, ZNF618, BRIP1, RALGAPA2, TRIM33, SYNJ2BP, TNFRSF21, DNAJB6, WIPF1, SEC63, FGF12, MAN2C1, SPSB1, MYH9,
LARP4B, BSG, MSI2, SIPA1L3, GNPDA1, PKM, MAPKAPK2, LAMP2, DSTYK, ACTN4, TET3, DLG1, AP3M1, EGLN1, FLNB, ZNF592, CTCF, EXT1, EPHA4, TPD52, ENO1, COX6C, KIF2A, SLCO3A1, IFT88,
UBAP1, ALG8, ANAPC5, SVIL, NAAA, DOP1B, RASGRP1, SACK1B, ASPH, REV3L, SNX29, LITAF, KCMF1, HSPB1, PRKCE, MSH3, DIAPH1, MRPL13, EGR3, SPNS1, MDM2, RALGAPA1, SCAF8, VMP1, GABPB2,
CCT5, PATJ, MED13, MLH3, KSR2, PARVA, ROBO1, NBPF15, AVEN, DARS1, NQO2, SERPINA2, MCM4, WDR33, BRCA1, IFI6, UQCC1, PTRH2, RPS29, POGZ, ECE1, RB1, RIGI, FAM133B, PROC,
CCDC12, LLPH, PDXDC1, KMT2D, ZC3HAV1, PTPRK, SIL1, TRIM37, CYRIB, PCNX2, EMCN, PSME4, PAWR, THSD4, ARL15, CAP1, MCM8, DOCK1, AMZ1, PEX14, MRPS35, CTNND2, RCOR3, SKP1, WDFY3,
UBE2E2, CEP192, GNB1, NAA50, SUCLG2, EIF3E, RPL37, OSGIN2, MPRIP, ZC3H8, VPS29, NUCKS1, GAPDH, XRCC5, TMEM245, RPS24, APBB2, FLNA, RHOBTB3, ICA1, DYRK1A, SHISA9, ARHGAP10, DCDC2, KAT6B,
PPM1D, ITPK1, YWHAZ, VPS72, AREL1, RMND1, TBCE, RBM3, NALF1, MAPKAPK5, TNK2, MARVELD2, UBE4B, AXIN1, SH3D19, STARD13, CXXC5, CA12, LOC112694756, CCNY, EHBP1, EIF4G3, HIPK3, LARP1, ZNF789,
USP3, SEZ6L2, DOCK4, PIF1, SMAD3, ATF5, DTD1, CPA6, EEIG1, PARN, PFKFB3, PIEZO1, FEZ2, CDR2, CCDC85C, INTS1, CSNK1A1, UBE2D2, RC3H1, RNF24, NSD1, ADGRG1, ZFAND6, UBR5, ARRDC3,
SOS1, SENP5, SREBF2, RPS9, EIF3B, MRPL41, FUBP1, VGLL4, COX19, PITPNA, UBE2H, ASTN2, ELOF1, GLG1, RERE, AKAP13, CBX1, DIP2A, FBXO28, MICU2, GOLPH3, ABAT, NCOR2, ZDHHC24, HECTD1,
RBBP6, TENT4B, NEO1, TUBA1B, TDG, CTDSPL2, FKBP4, RPL7L1, TSEN2, SBNO1, RECQL5, AP1S1, DCP1A, COL4A5, DUSP16, CNNM2, KAT6A, CREBBP, STAT1, COL5A1, CD47, COASY, RNASE3, PHAX, ADAR,
PCBD2, ITGAV, NAA16, LTBP1, AZIN1, TBCK, POTEF, PUS7, HIVEP3, GLUL, ABL1, AGFG1, TRPM7, MIDEAS, WDPCP, COX7A2, SLC25A24, MEIS2, GPC6, RAP1GAP2, MINK1, NAV2, IMMP2L, RPL35, SDK1,
GNB2, SLC30A5, RPL18A, CATSPER2, DCAF5, CHST11, TNRC18, GREB1, TAF12, SMCHD1, KALRN, SCFD2, SRBD1, PHLPP1, RPLP1, RPL28, DSPP, SRSF5, THBS1, PAPSS2, DENND4A, SH3BP5, ATXN7L1, ZCCHC7, PPP1R13B,
DOCK5, CTBP2, RPL18, XIAP, KMT2C, ACOT7, SPATS2L, EIF2AK2, THADA, SCFD1, MICU1, RPS19, OXR1, PGCKA1, ZBTB35, STX16, ITGB5, DNM1L, FIGN, RANBP17, PKP4, MGAT5, DHX29, FOXK2, UGDH

Down-regulated or lower (498):
ZNF75A, HDAC8, LOXL2, ATP1A4, PSMD6, ORMDL2, S100A10, RCOR1, PANK3, SRGAP2B, FNBP4, MLLT3, LPP, ASPM, TPX2, ARRDC1, GNG5, TRIP12, MACO1, ABR, TMED8, TCF7L2, USP32, TBC1D9, CYB561,
NACC1, NCOA2, RAD23A, SORCS1, TMEM150C, PABPC1, PDS5A, SCYL2, TRAPPC9, FBXO21, SPATA7, ITCH, TMEM131, CFAP97D1, SPATS2, ACER3, UQCRC2, PCNT, NECTIN2, CCDC7, CADPS2, ATP8B1, FOXO3, SLC38A1, CCDC186,
ADCY9, MGA, JAK2, CLTC, NUDT3, RPS25, METTL26, FAM241A, RPS3, TBC1D9B, STK10, GEMIN5, BANP, ATP6V0E1, EEF1A1, BCAS1, SLTM, BRCA2, FRMD5, CD81, RAB6A, MYO5A, WWP1, GOLGB1, TP53,
DNAJC6, SIPA1L2, CANX, MRPS34, DDX17, AKAP9, CHD4, NIPBL, ATP13A3, PRLR, MBD5, ELL2, GPHN, SLC38A2, RAB31, HOOK1, GPAA1, GOLGA4, IWS1, GNAS, NCAM2, VDAC1, TBL1XR1, ASH1L, SRP72,
CEP350, UBC, TRMT2B, NCKAP1, RSU1, PHIP, RPS8, KTN1, CALR, SYT10, RBM14-RBM4, KLHL20, UPF1, CDV3, PPP2CB, ZNF638, LPGAT1, KNL1, TPM3, FLOT1, KDM2A, FAM174C, RPN2, PTPRF, DCTN5,
PLEKHF2, ADAMTS19, SRGAP1, CHD8, TMEM205, RAB33B, TOP1, ZC3H13, TMEM184A, SMC6, MYT1, MUC16, THEM6, PDIA6, COX8A, RAVER1, DUT, RPS6, TFF3, MBOAT7, GDI2, ANAPC16, ATXN1, CCSER1, SESN1,
PSMB5, KRT19, PAPOLA, AHCYL2, UTRN, KLHL5, SFTPA2, ADCY1, NPAS2, MRTFB, RPS2, CSDE1, NMD3, LDLRAD3, HSPA8, ZMYND11, SLC39A6, UBR2, HNRNPUL1, GFRA1, RGS6, MSL2, S100A14, BAZ2B, TMTC2,
SYNGR2, GRN, HUWE1, UGGT2, LCLAT1, FKBP3, SMARCC1, PRR11, ENOX2, SLC1A5, SMIM44, TPBG, GALNT1, NFAT5, CEACAM5, ZNF260, NCOA1, SLC38A12, ITPRID2, TASP1, NRCAM, HSP90B1, CCDC47, PALLD, PPP2R2A,
VAPB, UIMC1, EXOC4, KIAA1671, ALCAM, PSMD5, PPP1R12A, LYPD3, PPP1R21, PRKAR1A, SMC4, BRWD1, FBXL17, SYAP1, ERBIN, R3HDM2, AGR3, ASCC3, RFX3, UBA1, YLPM1, SRRM1, CD63, CELSR1, HMGN1,
PMEPA1, ZC3H18, SYTL2, FAM149B1, ATP2A3, TOP2B, SUPT16H, ACTN1, ANO10, RTN3, UVRAG, STMN1, GATAD2B, MYADM, EPCAM, RALGAPB, UBB, TTF2, PGRMC1, AURKAIP1, INVS, FZR1, VDAC2, GNAQ, YES1,
DDX5, FCHSD2, ITM2B, XPO6, PIP5K1A, DLC1, RPN1, MROH1, SPTLC2, STAG2, UGCG, ILF3, SLC9A7, DPYD, BICD1, TANK, CERCAM, PIBF1, LRPAP1, DCAF7, BPTF, CLIP1, TRIP11, CACUL1, AP2S1,
MARVELD3, SQLE, TNKS2, HDLBP, ATP11C, PCM1, RPTOR, PTPN21, HSP90AA1, RPS23, ELP2, DDB2, PRKDC, BRD4, PLCB4, CHD1, DPY19L4, ELAPOR1, GIGYF2, GALNT2, NCAPD2, GNA14, BCL2, YME1L1, PPP6R3,
FHIT, BTAF1, ABHD2, USP34, CDK14, BCAS3, ATP2B4, MDH2, RPL11, NDUFC2, BRAF, AGR2, CLSTN2, INSIG1, NECTIN1, NR6A1, LRP1B, GATA3, SLC52A2, WWOX, DDX24, TESK2, NIN, IGFBP5, PSMC5,
TAB2, LRIG2, MCM3AP, CD46, SERPINA3, PPDPF, MZT2B, APOLD1, RNF13, MALRD1, H2AC6, EXOC6B, POLR2L, ANO6, DSCAM, MARK3, SRSF2, RASSF8, LMNB2, PGRMC2, KDM4C, DCAF1, EDRF1, OST4, METTL8,
VANGL1, ARRB1, RNF130, IL13RA1, HMGCR, SLC7A2, RAD51B, FASN, MIA3, ASB7, RPS27A, CCNI, ROCK2, HEATR1, PPP3CA, PHC3, RABL6, ZC3H14, KRT8, PEX26, PIP4K2A, NSMAF, UBR3, SYTL4, KIF21A,
MBTPS1, LAPTM4B, GDNF, PARD3B, SHTN1, UBA6, FARP2, RUNX1, UBE4A, LMBR1, CCDC150, DNAAF9, CLCN7, TLE3, PPM1E, LRMDA, MTA3, SETD5, MYH14, BIRC6, ZFHX3, CAMKK2, LDLR, STARD10, BACE1,
PTGES3, SNW1, CMC2, UBXN2A, UQCRC1, SULF2, LCORL, PIK3R1, AP1G1, FGF13, HDGFL3, NR3C1, ALG5, RRBP1, SNRPB, GTF3C4, MAP3K3, GOLPH3L, PCED1B, IQANK1, DIAPH2, KRT18, SAP18, CTDSP1, SKA2,
DNASE1, DPP8, MACROD2, ZNF703, ARMC9, PTK2, GULP1, ERBB4, LCOR, UBE2K, STC2, WNK1, DCTN4, DOCK9, TSTD1, THOC7, TAOK2, GPR137C, EPN2, GPATCH8, SLC27A4, EIF3D, GET3, CENPF, MMAB,
UBE2V2, NHSL1, RNF43, PCBP3, CELSR2, UBAP2, ESR1, TFF1, GLYR1, HP1BP3, CHD6, PTPN1, PIK3CB, MFSD11, VHL, FAU, DNAJC1, TMEM164, TMCC1, FANCL, SMAD5, MTPN, TPR, PLXDC2, MAP7,
USF3, MAN1A2, PTPN23, SYNE2, ZNF652, CHD7, CHD9, SCD, SMIM14, LLGL2, RALGPS2, TUBA1C, NINL, RAB3D, KDM3B, EIF6, EP400, SEMA3C, MTDH, RTN2, ZNRF3, RPRD1A, TRAP1
